Mefenamic Acid-93 mg/kg in Corn Oil-Rat-Kidney-1d
Rattus norvegicus, Enrichr library DrugMatrix

Set type: genes differentially expressed in rat or human cells and tissues after a compound
Resource: https://ntp.niehs.nih.gov/drugmatrix/

Up-regulated or higher (288):
Prelid1, Psmb4, Plod2, Fam120a, Slc6a18, Hadh, Gda, Ndufs2, Kcna2, Sec11a, Palm2akap2, Pth2r, Inhbe, Pttg1ip, Hspa5, Rtl8a, Sult1c2a, Slc7a12, Larp4b, LOC690109, Mgat4b, Gclm, Aadat, Farsb, Gpx3,
Coa5, Arf4, Slc17a5, Ube2b, Cxcl12, Rraga, Fbxo22, Pts, Cib1, Fbl, Id3, Ankrd13c, Akap6, Igfbp5, Slc38a3, Trak2, Cdipt, Auh, Ivd, Slc25a4, Atp6ap2, Gnb1, Rnf128, Slc38a2, Eif5,
Fxyd2, Tmem134, Rps8, Tpt1, Cdc50a, Ip6k1, Ppp2ca, Dnaja2, Banf1, Akr7a3, Ubl3, Dusp2, Tff3, Cisd1, Ppp2cb, Osgin1, Tmem252, Ppp1r1b, Adora3, Baat, Chchd4, Perp, Mmp2, Rdh16, Dpp4,
Ewsr1, Atp2b1, Hrg, Slc25a30, Hif1a, Snrpb, Immt, Wdr12, Bcas2, HIST1H4B, Ddc, Cstb, Psmd12, Smagp, Ppp4r3a, Tacr1, Ciapin1, Uba2, Xylb, Mrpl28, Tfrc, Apoo, Gstt3, Mgst1, Nr1d2,
LOC103690178, Nat8f3, Ammecr1l, S100a4, Smndc1, Dgkg, Ndfip1, Ivns1abp, Enpep, Atp6v0b, Pck1, Hnrnpk, Qki, Rab6a, Selenoh, Stk38, Naxe, Sertad1, Mapk6, Mrps31, Rrp7a, Agpat1, Tmem147, Cnn3, Slc22a2,
Usp2, Lage3, Tsc22d4, Pxmp2, Mrps35, Cryz, Adh1c, Septin4, Rpl21, Atp6v1h, Il2rb, Rps17, Arid2, Atp5f1c, Trak1, Puf60, Tmem50a, Uqcrh, Vegfa, S100b, Hspa8, Id2, Tnc, Id1, Psmd6,
Cltc, Calm3, Secisbp2l, Sox18, Pcbp1, Anpep, Ppp1r1a, Pgap6, Serpini2, Arl8b, Dpp7, Acp2, Gldc, Klf9, Aard, Nlgn2, Luc7l2, Tdrd7, Capn15, Itm2c, Gsta3, Trappc2, Gsta2, Gabrp, Tsen34,
C1qbp, Ube2r2, Zfx, Esd, Creg1, Pecr, Cavin3, Crb3, Pcbp4, Bri3, Fkbp5, Rab11b, Mif, Rai14, Gss, Rida, Kat2b, Glb1, Dync1i2, Kansl3, Acaa2, Cyp1a1, Tomm20, Ccdc47, Dus1l,
Galnt2, G0s2, Ranbp9, Purb, Col4a5, Barhl1, Ddx6, Hmgn1, Tln2, Cd74, Ndufa3, Hmga2, Fuca1, Ctsl, Washc3, Kansl2, Wbp2, Snw1, Rps11, Fam20c, Egln1, Rps20, Abcb10, Zfp524, Mgp,
Col6a3, Umod, LOC120102456, Atp1b1, UGT1A6, Glyatl2, Hprt1, Ndufb11, Gpha2, Etfb, Nptxr, Bach1, Cth, Pyroxd2, Cyb5a, Ltn1, Olig1, Cdh1, Clta, Popdc2, Pfdn2, Marchf6, Usf2, Thada, Glul,
Eef1b2, Mettl3, Isyna1, Uso1, Tns1, Vps51, Eps8, Sephs1, Mrps7, Akr1b1, Ndufb7, Cpt1a, Cdo1, Prpsap2, Clp1, Scn4a, Rnf19a, Podxl, Rps3a, Chst10, Mfn2, Bpnt1, Adhfe1, Zbtb7a, Rpl6,
Hadhb, Gpm6a, Glod5, Cideb, Mknk1, Mecp2, Timm10, Acss2, Fth1, Aldh3a2, Arhgap27, Hk1, Lamtor2

Down-regulated or lower (312):
Abhd14b, Acad8, Acadm, Acads, Acox1, Acsm2, Acy1, Adi1, Adtrp, Agtrap, Agxt2, Ak2, Ak3, Akr1a1, Alas2, Aldh6a1, Amacr, Ankrd10, Anp32a, Anxa1, Anxa5, Apcs, Apoe, Arl6ip5, Aspa,
Atp5f1a, Atp5f1d, Atp5mc1, Atp5mc2, Atp5mc3, Atp5pb, Atp5po, Atp6v0e2, Bend5, Bkgd, Bmal1, C17h6orf62-ps1, C5h1orf210, Calb1, Calm2, Calml4, Camk1, Camk2n1, Canx, Cbs, Cbx6, Ccn2, Cd63, Cdhr5, Cdk1,
Ces1c, Ces1e, Cfl1, Chd1l, Cmc1, Cndp1, Col18a1, Comt, Cope, Coprs, Cops9, Copz1, Cox5a, Cox7a2l, Cox7b, Cpq, Crtap, Crym, Cs, Csad, Csrp1, Ctnnal1, Ctsc, Ctsd, Cx3cl1,
Cxxc5, Cycs, Cyp2c11, Cyp2e1, Cyp4a8, Dao, Dcxr, Defb1, Dek, Dhrs1, Dio1, Dmgdh, Dnajc15, Dnpep, Dph3, Dram2, Dstn, Dusp11, Dusp7, Echs1, Eci3, Efr3a, Egf, Ehd1, Eif4e2,
Eif4g2, Emc10, Epcam, Eps8l2, Ezr, Fads1, Fahd2a, Fbp1, Fbxw5, Fgf9, Flna, Fmo1, Fmo3, Fn3k, G6pc1, Gabarap, Gal, Galnt11, Gamt, Gatm, Gbe1, Gdi2, Glmp, Gstp1, Gucy1b2,
H1f0, Hao2, Hbs1l, Hnmt, Hnrnpm, Hoga1, Hsbp1, Hsd11b2, Hspe1, Iah1, Ibsp, Idh3g, Inmt, Irf2bpl, Isoc2b, Kgd4, Khk, Klc1, Klk1b3, Kmt5a, Krt7, Lactb2, Lamp1, Lamp2, Ldha,
Ldhal1, LOC100125365, LOC100910973, LOC494529, Lrp2, Maf1, Map3k12, Mcrip2, Micos10, Mpc1, Mpnd, Mpst, Mrpl15, Mrpl16, Mrps23, Msmo1, Msrb1, Mtmr6, Myh9, Ndrg1, Ndufa5, Ndufb10, Ndufb5, Ndufb8, Nedd4,
Nedd8, Nfe2l2, Nid2, Ninj1, Nit2, Npc2, Nr1h2, Nr2f6, Nrep, Nubp1, P4hb, Pah, Pax8, Pccb, Pdia3, Pdk2, Pdrg1, Pdzk1ip1, Pfdn1, Pfdn5, Pgam1, Pgk1, Pgrmc1, Pitpnb, Plac8,
Plekhb2, Pllp, Pnrc1, Pold4, Polr2f, Ppp1cc, Ppp2r1b, Prc1, Prdx1, Prdx2, Prodh2, Prph, Psma5, Psmb3, Psmb7, Psme1, Psph, Ptgds, Rab11a, Rab17, Rab29, Rack1, Raly, Ranbp1, Rbp1,
RGD1561181, RGD1564906, Rhoc, Rnasek, Rnaset2, Rnh1, Rpl10, Rpl10a, Rpl12, Rpl23, Rpl29, Rpl39, Rps15, Rps19, Rps6, Rpsa, RT1-Da, S100a16, Sc5d, Scnm1, Scoc, Sdcbp, Selenbp1, Selenof, Selenop,
Selenow, Sephs2, Serf2, Sert1, Sesn1, Slc16a1, Slc19a1, Slc22a1, Slc22a12, Slc22a18, Slc22a5, Slc25a10, Slc25a3, Slc25a52, Slc27a2, Slc37a4, Slc3a1, Slc3a2, Slc48a1, Slc6a8, Slco1a1, Smim7, Smpd1, Snx6, Sparc,
Spp1, Srsf5, Stmn1, Stmp1, Sumo3, Tagln, Tagln2, Tarbp2, Tceal9, Tcp1, Tgm2, Tln1, Tmbim6, Tmed2, Tmem14c, Tmem256, Tmlhe, Tpm4, Tpp1, Tprg1l, Tram1, Trim35, Trir, Tsc22d1, Tuba1b,
Tubb4b, Tubb5, Txn1, Uck1, Uckl1, Unc5a, Vdac2, Vps25, Vps29, Wdr1, Wfdc2, Zeb1
